PIGU
Homo sapiens, Enrichr library LINCS L1000 CRISPR KO Consensus Sigs

Set type: genes differentially expressed after knockdown, knockout, mutation or overexpression of the named gene
Resource: https://maayanlab.cloud/sigcom-lincs/#/Download

Up-regulated or higher (244):
BICD1, PCSK5, RASGRP3, SYNJ2, DNAJB2, NKX2-1, EFR3A, KCNJ2, DDX21, LMO3, MSLN, FERMT1, USP34, EIF2AK3, AHCYL1, KDM5D, TNFSF4, PAM, ZCCHC2, STAT1, MNAT1, SRSF5, DCSTAMP, PRRC2C, WSB1,
TTN, SRSF1, ALDH3A1, AOPEP, SLC6A14, LAMC2, PLCB4, ARHGAP32, GLS, OAS3, MLPH, TUG1, SAMD4A, AGR2, BHLHE41, NEDD9, LIMCH1, IFI44L, TFRC, VWF, TNNC2, ABLIM1, NEBL, SRC, RFTN1,
COL11A1, ZC3H11A, PRELP, PBX1, ROCK2, DNAJC10, MEF2C, ALDH3A2, ZNF638, AMIGO2, SWAP70, PLS3, ZFAND5, PPFIBP2, PMEPA1, PPL, EGFL6, MYB, TPD52, JUP, CCN2, VWA8, SFTPA2, NUCLEOLIN, TACC1,
TRIB1, AGAP1, DPYSL3, SMAD3, COL9A2, LDB3, SPRY2, PER2, SLC23A2, GPX2, SNX7, OLFML2A, SOX9, SOBP, HEG1, PBX3, LMO4, ANXA3, CD55, FMOD, MAN2A1, PLXND1, CEACAM5, NPIPA1, ZNF589,
FOSB, LOXL1, CHRM3, TCIM, SH3BP4, CDH11, SFTPC, PTPRM, FXR1, PIK3C2B, CHD7, GNAS, RGCC, TLK2, HSPG2, SMAD7, ZC2HC1A, SEMA3C, OXA1L, SFTPD, APBB2, MX1, NFAT5, DRAM1, CAB39,
NCOR1, ATP8A1, AKAP8, PLXNA1, ATP9A, DKK3, SLC12A2, LGR5, SPIN1, ALCAM, ODAM, ABCC1, ATP2A2, LTBP2, GALNT12, MECOM, ENO2, RHOBTB1, RASSF2, DENND4C, GRK5, KDM5A, CEACAM6, CELSR1, PALLD,
HMBOX1, HSPA5, IRS1, CENPE, TSPAN8, DPP8, LAMP3, CYP4B1, ZNF532, CRABP1, ENC1, DAAM1, PCNA, PAPSS1, GATA6, ADGRL2, IFI27, MYO5C, SMAD6, HSPA1A, CADM1, LTA4H, AUTS2, TIMM22, BGN,
MYBPC1, DLC1, IKBKE, ITGB5, EFNB2, CYP24A1, CD40, SIK1, CD82, MTUS1, MACF1, ZMIZ1, ITSN2, SYT17, EIF5, EPS15L1, CLIC5, KLF5, SQLE, DDX3X, POGZ, XAF1, FNDC3B, MBNL2, PHIP,
RANBP2, GSTP1, DOCK9, PUM2, ANP32A, NOTCH3, CTSE, KRT7, MLLT3, HK2, TP63, TIA1, CKM, MYH9, HSPH1, NFATC3, NLRP2, TM4SF1, PCDH9, MXRA5, KCNN4, VIPR1, DDX17, MYH11, ANOS1,
IARS2, NRCAM, CPSF7, ACTA2, FTH1, PDIA3, PKIA, PFKP, CTSH, RRAGD, TNNC1, CUL3, HSP90B1, TNS3, DDX42, FBP1, ZFP36, CTNND1, ALDH1A1

Down-regulated or lower (249):
ABCB1, ACE2, ADD3, AGT, AKAP7, ALAS2, ALB, ALDH8A1, ALDOB, AMBP, ANPEP, AOC1, AP2S1, APOA1, APOB, APOC3, APOD, AREG, ARG1, ARL3, ATOX1, AZGP1, BEX1, BHMT2, BIRC3,
BLVRB, BNIP3, BPGM, C1D, CA2, CARHSP1, CASP1, CASP4, CCR2, CD59, CDCA4, CDKN1A, CFB, CKB, CLC, CLEC10A, CLTB, CLU, CNN1, COA3, COL6A2, CPA3, CPVL, CREM, CRP,
CX3CR1, CXCL12, CXCL14, CYBA, CYTIP, DAXX, DCTN3, DCTPP1, DCXR, DEFB1, DHRS2, DNAJC12, DNAJC6, DNMT3B, DYNLT1, ECI2, EIF5A, ELOVL2, EMP3, ENPEP, ETFB, EVI2A, FABP1, FAM149A, FASN,
FCER1A, FGB, FGF13, FGG, FST, FXYD2, GAL, GBA3, GC, GNAL, GPM6B, GPR137B, GPX3, GRB14, GSTM3, GSTO1, GTF2H5, GUK1, GZMK, HAL, HBZ, HIGD1A, HIKESHI, HLA-DPA1, HLA-DPB1,
HLA-DQA1, HLA-DRA, HOXC6, HP, HSD11B2, HTATIP2, IFI16, IFITM1, IFITM2, IFITM3, IGFBP2, IGFBP4, IGFBP6, IL7R, IMPA2, ITM2C, KLRB1, KRT10, KRT14, LBP, LCN2, LEFTY1, LEPR, LGALS2, LSM2,
LSM3, LSM5, LST1, LTF, MAFB, MAGEA6, MAGED2, MDK, MFAP3L, MICB, MOCS2, MOK, MPC2, MRPS16, MSMO1, MSRB1, MT1E, MT1F, MT1G, MT1H, MT1HL1, MT1X, NAMPT, NAT1, NDN,
NDUFB7, NELL2, NEU1, NHP2, NID1, NIT2, NNMT, NPTX2, NPY1R, NR2F2, NT5E, OLFML3, OSBPL8, PBLD, PCK1, PDE2A, PDZK1, PDZK1IP1, PF4, PID1, PITPNC1, PLAAT4, PLAGL1, PLK1, PNMA8A,
PPBP, PPIE, PPP1R1A, PPP2R3C, PQBP1, PRAME, PRDX2, PRKACB, PRKAR2B, PSMB9, PSME1, PTGER3, PTPRG, QPRT, RAB32, RARRES2, RBP4, RCAN1, RGS10, RNF5, RPA3, RPL26L1, RPS26, RTN1, RUNX3,
S100A9, SAR1B, SCAND1, SCML1, SECTM1, SELENOP, SERPINA1, SERPINA3, SERPINA5, SERPINE2, SFRP1, SLC26A3, SLC37A4, SLC3A1, SLC6A15, SLPI, SNCA, SNX10, SPINK1, SPON1, SPON2, SRGN, SRPX, STC1, STK10,
STK17A, TBC1D9, TCL1A, TDO2, TEX30, TFPI2, TLR3, TMEM158, TMEM176A, TMEM176B, TRAPPC2L, TRIP6, TUBB2A, TXNDC9, UGT2A3, UGT2B28, UROD, VCAM1, VCAN, VNN1, WASF1, ZDHHC4, ZG16, ZNF226
